Organism: Mus musculus
Source: Enrichr library HDSigDB Mouse 2021
Set type: gene signatures collected for Huntington's disease research
Resource: https://www.hdinhd.org/

Genes (24):
- Gpm6a (glycoprotein m6a)
- Gapdhrt2 (glyceraldehyde-3-phosphate dehydrogenase, retrotransposed 2)
- Eif3a (eukaryotic translation initiation factor 3, subunit A)
- Cd9 (CD9 antigen)
- Ankrd12 (ankyrin repeat domain 12)
- S100a13 (S100 calcium binding protein A13)
- Rps20 (ribosomal protein S20)
- Rps19 (ribosomal protein S19)
- Fabp7 (fatty acid binding protein 7, brain)
- Arglu1 (arginine and glutamate rich 1)
- Casp8ap2 (caspase 8 associated protein 2)
- Gnas (GNAS complex locus)
- Papss1 (3'-phosphoadenosine 5'-phosphosulfate synthase 1)
- Gpr37l1 (G protein-coupled receptor 37-like 1)
- Ybx1 (Y box protein 1)
- Ednrb (endothelin receptor type B)
- Plp1 (proteolipid protein (myelin) 1)
- Mmp16 (matrix metallopeptidase 16)
- Snx14 (sorting nexin 14)
- Ncald (neurocalcin delta)
- Plxna2 (plexin A2)
- Tuba1a (tubulin, alpha 1A)
- Map1b (microtubule-associated protein 1B)
- Rps15 (ribosomal protein S15)

Gene list: Genes Changed In Spinal Cord Vs Brain Derived OPCs (scRNA-seq) PMID30078729
Study: PMID:30078729
